Set: Fingolimod (hydrochloride)_HEC-1-A
Species: Homo sapiens
Database: Harmonizome dataset Tahoe Therapeutics Tahoe 100M Perturbation Atlas
Description: Fingolimod (hydrochloride) perturbation in HEC-1-A cell line (Tahoe Therapeutics)
Set type: drug perturbation
Association: gene-drug perturbation associations by differential expression of gene following drug perturbation
Measurement: gene expression by RNA-seq

Increased expression (100):
NDRG1 SIPA1L3 ASPH PAX8 IGFBP3 GBE1 ITGA3 LAMC2 TBL1XR1 DCBLD2 ITGB8 MYH9 LAMB3 POTEF APP HELZ PRELID2 PSD3 ENO1 MYOF P4HA1 FLNB LDHA EEF2 ITGB1
VCAN ANXA2 LIMCH1 PGK1 ZFP36L1 EGFR MINDY2 OSBPL10 KRT7 SPTAN1 FNDC3B YEATS2 ITPR3 ERRFI1 LRRFIP1 RBMS3 PPP2R2A RSL1D1 PPP1R15A SBF2 UBE2E2 ZNF292 AFF1 ESYT2 HSPA5
INSIG2 PKM DDIT4 TTC3 ADAM10 FMNL2 GNL3 CREB5 KDM3A KMT2E ANXA3 DLC1 FBXL2 CANX CD2AP FAM13B ERO1A SPTBN1 MACF1 SLTM GNPDA1 TRIM2 DSG2 ARHGAP29 UBE2E1
CLIP4 ANKRD36 NPM1 LARS1 RALGAPA2 IGF2BP2 VEGFA TAF15 EPB41L2 RAD51B FNIP1 ARFGEF3 TPM4 FRAS1 MKLN1 TPD52 HIVEP2 EIF4A2 TNIK IQGAP1 PDIA6 RPL3 PABPC1 HSP90AB1 SQSTM1

Decreased expression (100):
RPL35A, RPL9, TPT1, RPL23, RPL26, RPS12, RPS8, RPS19, RPLP2, HSP90AA1, GAPDH, SMC4, PDE4D, RPL19, TOP2A, HMGB1, RPLP1, MKI67, RPL37A, VOPP1, RPL28, TUBB4B, RPL11, ACTG1, HNRNPH1,
RPS29, S100A10, MACROD2, WWOX, ZFAND3, FAF1, RPL12, DLG1, TJP1, PCLO, RFC3, ROCK2, DIAPH3, RPS27A, RPS21, RPS17, SPIDR, RPS24, TAX1BP1, RPL5, RPL30, TRAPPC9, RPL36, DEK, TMCC1,
RPS20, SCLT1, RPS25, WDPCP, ZBTB20, CENPP, RPL31, NAALADL2, RPS11, RPL34, ATF7IP, PKP4, RABGAP1L, NRIP1, EVI5, SHTN1, RPS16, ATRX, RPL32, NCOA1, TUSC3, TASOR2, GPHN, ANO10, RPL18,
FBXL17, SON, RPS6, GSK3B, FAT1, OLA1, RPS27, CARD16, TMSB10, CALM1, RPS3, TCF12, ANKHD1, SPECC1, NIPBL, MBD5, CAB39, ACSL3, RALGAPA1, GMPS, RPL35, RRM2, MPHOSPH8, RPS4X, MAN2A1
